IL23A
Homo sapiens, Enrichr library LINCS L1000 CRISPR KO Consensus Sigs

Set type: genes differentially expressed after knockdown, knockout, mutation or overexpression of the named gene
Resource: https://maayanlab.cloud/sigcom-lincs/#/Download

Up-regulated or higher (246):
AAMDC ABAT ACAT1 ACTA2 ADK AGT AKTIP ALB ALCAM ALDH5A1 ANTXR1 AOX1 AQP3 AREG ATP6V0E2 ATP6V1A ATP6V1H BAX BBOX1 BLNK BOP1 BPGM BPHL BSPRY BTG2
C3 CAP2 CCN2 CD151 CD58 CD59 CD79A CD9 CDKN1A CEMIP CFB CFI CHMP1B CIAO2B CIAO3 CKB CKM CLDN3 CLDN8 CLIC3 CLNS1A CNN2 CNP COL11A1 COQ8A
CRYAB CST6 CTBS CTSB CXCL1 CXCL13 CXCL2 DDX3Y DIO1 DIPK1A DNAJB9 DNAJC12 DNAJC6 DSP DUOX1 ECM1 EEF1A2 EFEMP1 EFNA1 EIF1AY ENC1 EPS8L2 EREG FAS FDXR
FGF1 FLRT3 FPGS GABARAPL2 GABRP GALNT1 GAMT GFAP GLDC GLUL GNAS GOLGA7 GPRC5A GPX1 GRINA GSTT1 HERC6 HMOX1 HOPX HSPB1 ID3 IFI27 IFI44L IFI6 IFIH1
IFIT1 IFIT2 IFIT3 IFIT5 IFITM1 IFITM2 IFITM3 IGFBP6 INHBA IRF6 IRF7 ISG20 KCNJ16 KDM5D KLHL24 KLHL41 KLK10 KLK6 KRT14 KRT15 KRT5 KRT7 LAMP3 LRIG1 LTF
MAP1LC3B MAP7 MARCKSL1 MDH2 METRN MICAL2 MME MNAT1 MSMO1 MT1E MT1F MT1G MT1H MT1HL1 MT1X MT2A MX1 MXI1 MXRA7 MYB MYL1 NDRG2 NDRG4 NEBL NEU1
NFATC3 NFIB NPC2 NT5E NVL OAS2 OAT OXA1L PAH PAK1 PBX3 PDCD4 PDGFA PDLIM2 PHYH PI3 PLAU PLEKHB1 PLIN3 PNPLA2 POLR2L POU2AF1 PPA1 PRDX3 PTX3
PUF60 RCAN1 RGCC RGS4 RHCG RPS4Y1 RRAGC RSAD2 RTP4 S100A14 S100A7 S100A8 S100A9 SAMD9 SCEL SCGB2A1 SCPEP1 SELL SERPINA3 SERPINA5 SERPINB2 SERPINI1 SH3YL1 SIRT3 SLC15A2
SLC1A1 SLC39A14 SLC48A1 SLPI SMAD3 SMYD3 SNAP25 SORD SP100 SPARC SPOCK1 SPRR3 SUGCT TACSTD2 TAF10 TALDO1 TCAP TF THBS2 TICAM1 TIMM22 TJP2 TM4SF1 TNFRSF10B TNFRSF12A
TNNC1 TNNT1 TPM2 TRIM22 TRIP10 TSPAN1 TUBB2A TXNDC9 USP18 VAPA VEGFC VSNL1 VTCN1 WASHC4 XPO7 YPEL5 ZBTB18 ZIC1 ZNF185 ZNF195 ZNF277

Down-regulated or lower (246):
TBXAS1, EYA1, TRIB2, HERC2, TPSAB1, MAPK13, COL21A1, PRRC2C, ITGB4, GZMA, PRUNE2, FBXW12, CA12, STK10, IQGAP2, FCGBP, RGS5, DNAJA3, CNPY3, DEFA5, MPPED2, FABP6, FCER1G, USP7, NDNF,
SPAG5, TMSB15A, ENPEP, TBL1X, CP, GPC3, ALDH1A1, PIR, PCDH17, NCAPG, TCN1, SLC39A8, P4HB, PURA, ARNT2, TNC, KIF18B, ADGRG2, CLEC2B, IDO1, CXCL9, AHNAK2, C1QB, RCAN2, P2RY14,
ZNF721, HLA-DQA1, CLEC3B, CD300A, DAPK1, VPS13C, PLEKHA5, FRS2, RXRA, PLTP, PLBD1, TPSB2, DCHS1, OIP5, CPS1, PBX1, FXYD6, TBX2, ADGRF5, ITM2A, ALDH3B2, CASP1, RRM2, MYH11, SPRY1,
HPGD, ELOB, IL13RA2, SIDT2, FOXF1, IRAK3, ENO2, SRPRA, C2CD5, MMP2, TLE1, GUCY1A1, PRC1, CTDSP2, APOLD1, TYMP, CDK11A, ANP32B, GAL, COL6A2, ABCG2, HSD17B2, DAAM2, ITK, NADK,
ZMIZ1, SH3BGRL, THSD7A, TSPYL5, AHR, DHDDS, ALDH1A2, DCLK1, CLGN, LAMA4, DLK1, ZNF423, CD163, FRZB, MYO5C, TSPAN13, FBLN1, MEF2C, ZZEF1, PLEK, RUFY2, LYVE1, MLPH, SCD, MS4A4A,
GNG11, OLFM1, SAMSN1, BCHE, SRSF1, PLXDC1, KANK2, SSX1, FOLR2, GALNT6, UBR4, SMC1A, SLTM, GAREM1, FGL2, NTS, AKAP12, C1QA, PLCB1, DEFA6, GNAQ, HOXD1, TNS3, ANKS1A, PRDX2,
DMBT1, THBS4, TBC1D16, ZBTB20, ARGLU1, TNIK, U2AF2, HMGN5, CHRDL1, FCGR2A, KIF20A, EPCAM, NCAM1, MAN2A1, SLC35E2B, RNF130, RNASE1, CHST1, LDB2, FOXF2, SLIT2, ROBO1, CASP10, NDN, CCL4,
IRS2, RUNX3, CLCA1, SEC16A, TNFAIP2, COPS7A, GRAMD4, FOSB, MAGEA6, IL10RA, MGLL, VWF, PDE10A, FCGRT, CBX5, SLC7A7, CHST15, NUSAP1, CPM, POLA1, VSIG4, ATP8A2, CD209, TNFSF10, JAM3,
GNA11, ATP5ME, REG1B, LYZ, ADAMDEC1, NOTCH2NLA, EPS8, ZNF160, MECOM, PTGS2, UCP2, PRKCB, SETBP1, MYO1F, TFF3, FBXL5, PER3, ACKR3, MAPKAPK5, MED1, PLCB3, MAGEA3, HSPB8, TFF1, OGDH,
MEOX2, MFAP4, EZR, MID1, ARPP19, FOXD1, FZD10, EFNB2, TPBG, MEIS2, COL15A1, TMEM45A, SPINT2, NPTX2, AGR2, SLC6A8, NANOG, CDCA4, SIGLEC1, PLAC8, CD36
